ARC
Homo sapiens, Harmonizome dataset CM4AI KOLF21J CRISPRi Gene Perturbation Atlas

activity-regulated cytoskeleton-associated protein.  (NCBI Entrez Gene Database, 23237)

Set type: gene perturbation
Association: gene-gene perturbation associations by differential expression of gene A following perturbation of gene B
Measurement: gene expression by RNA-seq

Increased expression (239):
CLEC6A RSPO1 FOXC2 SP7 TRIM74 ASB5 BHLHE40 GUCY2D OR1L6 WNT16 LY6K OLIG2 UMOD IMPG2 TMEM191B WT1 LMO1 FFAR4 PAX9 PAX4 SAG ACVRL1 SLC2A2 OTOF FAM81B
G6PC2 FCGR3B SPARC NECTIN4 NLRP13 ASCL5 DIRAS3 FGF7 SGCA SHD CPLX4 ETV5 C2orf78 GSTT2 MYL4 PDF ADGRG7 CCN3 LRRC71 SCYL1 GOLGA7B CXCL16 AMHR2 DAO ARL5C
RPS13 SLC35D3 C1orf162 PDE1B APOBEC4 FGFBP1 STARD6 OOSP1 VCX3A C6 CELA2A INSRR NPIPB8 ELAVL4 SCARA5 NCBP2L LTK GPR83 LRRN4CL SERPINA11 IGFL2 TMEM176B AKR1C2 MAGEA4 LTB
CLEC12A LRRD1 GJA9 XPNPEP2 HLX LAPTM5 SRMS PDE6C NYAP2 TXLNB HORMAD1 STOML3 ERICH4 H2BC3 CLEC20A FIBIN C2CD4D APBB1IP CIBAR2 GC CLEC18C MS4A7 TPSB2 GOLGA6A RAD21L1
CST1 EHF DQX1 GSTT2B KLHL1 BTNL2 MAP3K19 RPL7 HOPX RNF225 EPCIP SYNGR4 HNRNPA1 FLRT3 MSMP RAB6C FTL CASQ2 GOLGA8K SCNN1D SCNN1B H4C14 PATE4 CIMAP1C WASH8P
PSMG2 SAMD7 UTS2R PRR33 ARL13A ITGAD HAMP GABRG1 RTL9 SMYD5 SMYD1 LRRC31 CEACAM16 TBC1D26 SLC28A1 NUTM2F PSORS1C1 AMER3 FGF17 CLEC1B CABP7 ANGPTL6 LMOD3 VXN HBE1
FNDC8 FNDC9 PCARE PATE3 TCN1 CALHM5 MAGEA2B MYOCOS PRAP1 TMEM271 ARHGEF9 MMP3 MRPL4 RPS18 PLK2 TIMP4 PRKAB2 UNK SLC35A4 TRAFD1 AHCTF1 TNFRSF10B STYXL1 LSM7 NDUFA9
PDE2A ID1 FAM174A LOC107986837 ZCRB1 MS4A4A GEMIN2 NACC2 PLCZ1 TACR2 LMAN2 BANF1 SH3YL1 PCDHA5 NPIPB9 PFN2 EXPH5 AIM2 WDR25 LENG9 HSPE1 POLQ TMEM276 POLDIP2 ZNF565
PCED1A H4C1 DLG1 CENPL P4HTM KLHL22 NASP CHMP5 RFX8 RPP25L SNX32 ANP32E H2BC15 SPRY4 BTD TJP3 PRKX SPATC1L HHIP SLC30A1 SPOPL SSB ADCK1 NUP62CL SART1
ZNF718 CDKN1C BCAP29 PALD1 C1QTNF7 ZCCHC14 USP10 DDX55 BRCA1 ZFP91 PNPLA4 STPG4 POLA1 CA3

Decreased expression (135):
- GNGT2 (G protein subunit gamma transducin 2)
- AGBL3 (AGBL carboxypeptidase 3)
- LIN7B (lin-7 cell polarity scaffold B)
- SH3GLB2 (SH3 domain containing GRB2 like, endophilin B2)
- TINCR (TINCR ubiquitin domain containing)
- CBX8 (chromobox 8)
- ABCA12 (ATP binding cassette subfamily A member 12)
- SERPIND1 (serpin family D member 1)
- HSD17B14 (hydroxysteroid 17-beta dehydrogenase 14)
- MTBP (MDM2 binding protein)
- LIN54 (lin-54 DREAM MuvB core complex component)
- GJA4 (gap junction protein alpha 4)
- GALNT1 (polypeptide N-acetylgalactosaminyltransferase 1)
- C2CD2L (C2CD2 like)
- POLH (DNA polymerase eta)
- YPEL5 (yippee like 5)
- HEXIM1 (HEXIM P-TEFb complex subunit 1)
- HRH2 (histamine receptor H2)
- CLMN (calmin)
- ADPGK (ADP dependent glucokinase)
- AGBL1 (AGBL carboxypeptidase 1)
- MBOAT1 (membrane bound glycerophospholipid O-acyltransferase 1)
- PRKD3 (protein kinase D3)
- HES2 (hes family bHLH transcription factor 2)
- TBPL2 (TATA-box binding protein like 2)
- IZUMO3 (IZUMO family member 3)
- GUCY2F (guanylate cyclase 2F, retinal)
- SPOCK2 (SPARC (osteonectin), cwcv and kazal like domains proteoglycan 2)
- HES7 (hes family bHLH transcription factor 7)
- CASP4 (caspase 4)
- ITIH6 (inter-alpha-trypsin inhibitor heavy chain family member 6)
- MUC20 (mucin 20, cell surface associated)
- TMEM88 (transmembrane protein 88)
- FRMPD1 (FERM and PDZ domain containing 1)
- LRRC56 (leucine rich repeat containing 56)
- LBP (lipopolysaccharide binding protein)
- TRIM73 (tripartite motif containing 73)
- SOWAHB (sosondowah ankyrin repeat domain family member B)
- IRF2-DT (IRF2 divergent transcript)
- ALDH3B1 (aldehyde dehydrogenase 3 family member B1)
- TMEM196 (transmembrane protein 196)
- NBPF11 (NBPF member 11)
- FCER1G (Fc epsilon receptor Ig)
- PPP1R27 (protein phosphatase 1 regulatory subunit 27)
- PAPOLB (poly(A) polymerase beta)
- RSPH4A (radial spoke head component 4A)
- PRH2 (proline rich protein HaeIII subfamily 2)
- PLA2G2C (phospholipase A2 group IIC)
- PRG4 (proteoglycan 4)
- LAIR1 (leukocyte associated immunoglobulin like receptor 1)
- OVGP1 (oviductal glycoprotein 1)
- TMEM204 (transmembrane protein 204)
- OR52N2 (olfactory receptor family 52 subfamily N member 2)
- GRB10 (growth factor receptor bound protein 10)
- CRYBB3 (crystallin beta B3)
- OR2A1 (olfactory receptor family 2 subfamily A member 1)
- GDA (guanine deaminase)
- SLC22A25 (solute carrier family 22 member 25)
- S1PR1 (sphingosine-1-phosphate receptor 1)
- PANK3 (pantothenate kinase 3)
- THSD1 (thrombospondin type 1 domain containing 1)
- CCNP (cyclin P)
- SPEF2 (sperm flagellar and cilia associated 2)
- SOX7 (SRY-box transcription factor 7)
- ZNF112 (zinc finger protein 112)
- UBXN2B (UBX domain protein 2B)
- NTF4 (neurotrophin 4)
- TMEM81 (transmembrane protein 81)
- CPXM1 (carboxypeptidase X, M14 family member 1)
- SLC5A5 (solute carrier family 5 member 5)
- RNASEH2C (ribonuclease H2 subunit C)
- TBL1XR1 (TBL1X/Y related 1)
- TM6SF1 (transmembrane 6 superfamily member 1)
- CEP70 (centrosomal protein 70)
- SRSF2 (serine and arginine rich splicing factor 2)
- JMJD8 (jumonji domain containing 8)
- ICAM3 (intercellular adhesion molecule 3)
- ADCY2 (adenylate cyclase 2)
- NIPBL (NIPBL cohesin loading factor)
- LACTB (lactamase beta)
- SCD (stearoyl-CoA desaturase)
- SSPN (sarcospan)
- ZNF514 (zinc finger protein 514)
- LSM1 (LSM1 homolog, mRNA degradation associated)
- WDR17 (WD repeat domain 17)
- KEAP1 (kelch like ECH associated protein 1)
- ACOT13 (acyl-CoA thioesterase 13)
- HYOU1 (hypoxia up-regulated 1)
- ZMYM1 (zinc finger MYM-type containing 1)
- PHKG2 (phosphorylase kinase catalytic subunit gamma 2)
- TBC1D17 (TBC1 domain family member 17)
- SMN1 (survival of motor neuron 1, telomeric)
- HSD17B1 (hydroxysteroid 17-beta dehydrogenase 1)
- PRIM2 (DNA primase subunit 2)
- ABLIM3 (actin binding LIM protein family member 3)
- CFAP73 (cilia and flagella associated protein 73)
- GABRA1 (gamma-aminobutyric acid type A receptor subunit alpha1)
- ZDHHC13 (zDHHC palmitoyltransferase 13)
- SSBP1 (single stranded DNA binding protein 1)
- PIEZO1 (piezo type mechanosensitive ion channel component 1 (Er blood group))
- NUP93 (nucleoporin 93)
- DOCK5 (dedicator of cytokinesis 5)
- LCN15 (lipocalin 15)
- PANX2 (pannexin 2)
- NXNL2 (nucleoredoxin like 2)
- BCAS1 (brain enriched myelin associated protein 1)
- PROM2 (prominin 2)
- UNC13D (unc-13 homolog D)
- GABRE (gamma-aminobutyric acid type A receptor subunit epsilon)
- SLC5A2 (solute carrier family 5 member 2)
- PPP1R42 (protein phosphatase 1 regulatory subunit 42)
- TMEM87A (transmembrane protein 87A)
- GRIPAP1 (GRIP1 associated protein 1)
- MYH9 (myosin heavy chain 9)
- MNMIP1 (manchette microtubule inner protein 1)
- POLD1 (DNA polymerase delta 1, catalytic subunit)
- ESRRG (estrogen related receptor gamma)
- RIMS2 (regulating synaptic membrane exocytosis 2)
- PLAA (phospholipase A2 activating protein)
- BMP4 (bone morphogenetic protein 4)
- TLE3 (TLE family member 3, transcriptional corepressor)
- HECW1 (HECT, C2 and WW domain containing E3 ubiquitin protein ligase 1)
- SNRNP48 (small nuclear ribonucleoprotein U11/U12 subunit 48)
- PSD3 (pleckstrin and Sec7 domain containing 3)
- AURKA (aurora kinase A)
- SIPA1L3 (signal induced proliferation associated 1 like 3)
- CALY (calcyon neuron specific vesicular protein)
- PTPRR (protein tyrosine phosphatase receptor type R)
- AURKC (aurora kinase C)
- SEMG1 (semenogelin 1)
- ZNF614 (zinc finger protein 614)
- FAM13B (family with sequence similarity 13 member B)
- MRPL52 (mitochondrial ribosomal protein L52)
- DOC2A (double C2 domain alpha)
- IQANK1 (IQ motif and ankyrin repeat containing 1)
